# LJP006 MCF10A 3H-CGP-60474-3.33

Organism: Homo sapiens
Source: Enrichr library LINCS L1000 Chem Pert
Set type: genes differentially expressed after treatment with a drug or compound
Resource: https://clue.io/

Up-regulated or higher (74):
COMP INHBA IFT57 FAM114A1 OSBPL9 BACE2 TSPAN13 EFNB2 PRG2 NRCAM COL10A1 ME1 MYO1B CDH2 MLF1 ARPC4 TCF4 ATP6AP1 VWA5A P3H4 SCNN1A RAB40B GAS6 DLK1 EPHB2
GSN CTTN LCN2 SDC2 SEL1L3 CXCL5 RBKS CP CFB ALDH5A1 NREP GULP1 PLA2G2A DHCR24 CD59 NPR3 CDH1 COL6A1 OSBPL1A ADAM12 CKB EIF1AY CRYAB MET MAOA
DDX3Y TSPAN31 ABAT SERPINE2 RUBCNL ICA1 KDM5D CILP TPGS2 BBLN ATP6V1A CDC42 COL3A1 UCHL1 DNAJC12 ALCAM FOCAD CD47 RPS4Y1 NMU SLC39A6 KDELR3 ACTC1 LAMC1

Down-regulated or lower (179):
ABL1, ADM, ADNP, ADO, ADRB2, ARF6, ARHGEF3, ATF3, ATXN7, AURKA, BAG5, BCL10, BTG1, BTG2, CALML5, CAMK2N1, CCL5, CCN1, CCNA2, CDC25A, CDC42EP4, CDCA4, CDK17, CDK5R1, CDKN1B,
CDKN2AIP, CEBPB, CHST2, CITED2, CRKL, CYP1B1, DCLRE1C, DDIT3, DDIT4, DDX28, DDX47, DKK1, DNAJB1, DUSP1, DUSP2, DUSP4, DUSP5, DUSP6, EGR1, EGR2, EGR3, EIF1AX, EIF4A1, EIF5, ELF1,
EPHA2, ETV5, F3, FBL, FEM1B, FEZ1, FHL2, FJX1, FOSL1, FRMD4B, FZD7, GADD45A, GADD45B, GDF15, GEM, GEMIN4, GIMAP6, GOSR1, GPATCH8, GPR37, GRB7, GSPT2, GTF2B, HBB, HBEGF,
HES1, HOXA1, HOXA10, HOXA5, HSPA6, ID1, IER2, IER3, IER5, ISG20L2, JUNB, JUND, KIN, KIZ, KLF10, KLF4, KLK5, KRT14, LDLR, LOC388796, MAD2L1BP, MAFF, MAT2A, MCL1, MTF2,
MYBL1, MYC, NET1, NFIL3, NFKBIA, NGDN, NOP56, NR4A2, NR4A3, NRIP1, NRN1, NXT1, PDE4B, PDGFA, PFKFB3, PHLDA1, PLK2, PMAIP1, PNN, POLR1C, PTGER4, PTPRO, PTPRZ1, RAP2B, RBM15,
RBM34, RBM7, RGS2, RIOX1, RNF113A, RPP38, RRS1, SAP30, SDC4, SERPINB2, SERTAD2, SERTAD3, SESN1, SGK1, SIK1, SINHCAF, SLC19A2, SLC20A1, SLC30A1, SLC6A14, SMAD7, SNAI2, SNRK, SOCS1, SOX9,
SPRR1B, SPRY2, SUV39H1, TASOR2, TBP, TF, TFAP2A, TFAP2C, TGFBR3, TGIF1, TICAM1, TIMM9, TIPARP, TNFAIP3, TP53BP2, TSC22D2, TSKU, UMPS, UPP1, USP6NL, VEGFA, WEE1, XBP1, XIST, YTHDF1,
ZFP36, ZFP36L1, ZFP36L2, ZNF22
